Organism: Homo sapiens
Source: Harmonizome dataset LINCS L1000 CMAP Chemical Perturbation Consensus Signatures
Set type: small molecule perturbation
Association: gene-small molecule associations by differential expression of gene following small molecule perturbation
Measurement: gene expression by L1000 assay

Increased expression (239):
ADSL, RNASEH2A, GET3, GFOD1, DNAJB5, MTERF3, SARDH, TES, TNNI1, ADH5, POU4F3, ACTN3, EXOSC5, NCS1, SNRPB, ANKRD2, MYL11, PRR15L, RPP40, PLS3, H1-1, RARA, F12, LDHA, MYBPC2,
SOX15, TNNI2, RMDN1, TEX13A, UFM1, HOXD12, SNRPB2, NEUROG2, POU3F3, GPALPP1, PNO1, SLC25A32, RABEPK, WDR3, CALD1, MEST, LILRP2, CAV3, BORCS8, SOX14, ALDH1B1, LGALS1, RBFOX1, VASP, COL4A2,
EFNA2, DDX25, FRMPD1, NXT1, RFC3, ATP2A1, MRPL41, TNNC2, DDA1, ADRB1, CETN3, LRRC20, AP3S1, PCDH8, IL17B, NHP2, PSMA5, CDC42EP1, MTSS2, RIOX2, FABP5, ELOC, PYGM, ACHE, NTAQ1,
ACOT8, NPR3, CHRM3, ATG3, C19orf53, FOXRED2, SH2D3A, CNIH4, CPNE6, APOBEC2, TPM4, TIMM50, WDR12, SCN7A, PRR4, FST, HS6ST1, FBXO24, DSCC1, CCAR2, FGF8, NTRK1, CPN2, CRX, ABO,
HSPB6, GDAP1, FAM216A, POU6F2, CYC1, GGH, RTN2, PCDHGC3, UBE2NL, KLHL41, MYH13, ARRB1, KLK15, HOXA6, FOXD2, MRPL57, SPRYD7, PLA2G2F, GBX2, PNPO, SLC39A4, FXYD7, TH, GAS2, RAP1GDS1,
VPS53, KCNQ2, NABP2, PROC, F2RL1, HOXA4, DSTN, AGXT, NEDD4, RAB40C, HIC1, H1-4, PLG, ANKRD53, STX10, CACNA1S, DCHS1, FOXL1, CAVIN1, REEP1, MRPL33, FZD9, NR1I3, ST8SIA2, LBX1,
STMN3, FGF21, MLLT1, LSM12, GCNT4, MRTO4, CRYGC, NARS2, FFAR3, PPP1CB, OTUD7B, ACTA1, CBARP, PRDM8, PRIM2, RBBP9, RYR1, CCDC51, TIMM8B, TBXAS1, ATP5PB, EXOSC2, TXNL4A, TMEM14A, ATXN3L,
MAP7D3, SLC50A1, UQCC1, WASHC3, SLC1A7, PMS2P4, LRTM1, TBC1D29P, GPN3, LOC730101, C4BPB, ATP5MC3, CFHR5, C1QBP, FRS3, SEM1, SULT2A1, TOLLIP, CLDN11, ANGPTL8, UCHL3, SPIDR, ERVMER34-1, UPB1, PPIL6,
GZMM, GADD45A, EMILIN2, PLEKHH3, EDC3, NDUFB6, ZC3H15, ACTN2, NTF3, SMYD2, GLRA1, DAGLA, TOMM22, TPM3, TEF, MYL12B, ZNF669, SSTR1, FN1, SCN8A, TRPC3, MDH1, H1-3, KHDRBS2, TIMM10,
SPOCK3, ARTN, MYL12A, ETNK2, NDUFS1, SLC17A6, TNNT1, TNNC1, TSLIG2, PXMP4, APOBEC3A, DOCK5, AK2, CBX2

Decreased expression (219):
RBM6, CHD8, DHX8, ZC3HAV1, CFAP45, PLCH1, USP47, PHF8, OFD1, LRP2BP, ERMAP, NALF2, GCC1, ZNF75D, KMT2A, ERCC5, SETD1B, EGLN1, OS9, MCM9, ZBTB39, CCPG1, SETD4, ZNF671, TRANK1,
NASP, RBM10, ST7, MCM3AP, SETD2, RANBP10, ZBTB40, GON4L, CCR2, LUC7L, MLYCD, PTEN, RBM5, PRDM10, EPOR, ATAD2B, POLR2A, VPS9D1, MEPCE, MCF2L, NXF1, POU6F1, STX4, ZNF862, GATAD1,
CNOT1, FAXDC2, MED23, B4GALT3, EZH1, SLC61A1, CCNO, BTRC, SAFB2, GABARAPL1, ADAMTS9, SLC35A2, TRIM38, CTCF, ATG14, MARF1, HNRNPA1, PDHA1, ZNF672, GSDMB, DNAI4, WAPL, SEC31B, DNAH7, HCFC1,
DNAI7, NFRKB, TFIP11, DNAI2, ERCC3, FLRT1, INSR, CHERP, WDR37, ZNF318, AGO1, HECTD4, ZNF432, GULP1, SEC16A, ZCCHC8, GOLGA8A, PARP12, SYNE1, RETREG3, GOLGB1, DCAF11, TRIP12, PBX1, IFT122,
RPL37, DCP1A, TNFAIP8, ARHGEF7, DGLUCY, POFUT2, SEC63, MAN2C1, WBP1L, TRIP11, ZNF84, FOXJ2, RAB27A, PDK3, USP21, KCTD7, CX3CL1, ABCF1, CCDC81, RALGPS1, PIK3CB, TARP, RUBCN, ACVR2B, CRKL,
PHC1, CRAT, AFF1, TNPO3, GOLGA1, TRIM52, MTMR3, CEP350, IQCE, ZNF767P, PHF21A, GGNBP2, CALCOCO1, TERF2, UBA1, DLG3, PRSS16, FARP1, MAGED1, CDK13, RBBP6, TYK2, DCAF1, RPA1, CADPS2,
ZDHHC11, SIK3, KIF4A, ZNF592, NCOA6, RESF1, TXLNA, CDS1, FIG4, CDK19, CPD, KDM7A, LMF1, BCR, AFTPH, CENPC, GORASP1, WIPF2, SNIP1, FOXO3, TAF15, WDR19, ARHGEF2, CREB3L2, PASK,
GABBR1, SATB1, ZBTB24, PIR, ANKMY1, WIPI2, RBM23, KAT7, ELANE, UST, TTC23, GCLC, FNBP4, CYLD, CUL9, TERF2IP, TMBIM6, ZNF267, PHKA2, SASH1, CPEB1, RHCE, BTN2A2, SLC6A16, HERC1,
EP400, AP1G1, RBM15, SYF2, GAK, PEX12, ACADVL, ZMYND10, LRCH3, USP11, AHI1, ARHGAP44, ZBBX, USP9X, SETX, KLHL3, BCAN, CMTR1, PPP1R9A

Gene list: BRD-K24385654
